Set: SATB1
Species: Homo sapiens
Database: Harmonizome dataset CM4AI KOLF21J CRISPRi Gene Perturbation Atlas
Description: SATB homeobox 1. This gene encodes a matrix protein which binds nuclear matrix and scaffold-associating DNAs through a unique nuclear architecture. The protein recruits chromatin-remodeling factors in order to regulate chromatin structure and gene expression. Multiple transcript variants encoding different isoforms have been found for this gene. [provided by RefSeq, Sep 2010] (NCBI Entrez Gene Database, 6304)
Set type: gene perturbation
Association: gene-gene perturbation associations by differential expression of gene A following perturbation of gene B
Measurement: gene expression by RNA-seq

Increased expression (230):
MEP1B, VCX, FBXO47, CORO6, ACSL1, ASB9, GPR83, CXCL1, PIWIL3, MLC1, TCEA3, EPX, UCN, RASGRF1, H2BC1, KASH5, TEX29, TPPP, CTRB1, IL23R, SPATA31G1, SPATA31H1, NIBAN3, SEPTIN12, SPINK4,
FGL2, SLC6A18, HGD, OR6J1, WDR87, SLC5A7, LEP, CARD16, FGF21, LRRD1, PDE6C, SELPLG, ABCC9, SH2D6, FETUB, ASB12, KLLN, MYO1A, JCHAIN, ASB10, ATOH8, BFSP2, CRYGC, HBM, DLX4,
SPAG6, NLRP10, FAM9A, ADAD2, ADH1A, SLC30A4, TAS2R10, SP6, FOLR1, CIMIP2B, ACER1, SPI1, SPEM1, LOC128125816, CEACAM7, PAPOLB, TMEM40, COX8C, VN1R2, CD300LF, CAPN9, PNMA6F, CFAP206, GARIN1A, DIPK1C,
SPATA46, FYB1, SPATS1, ROPN1B, ABHD15, PTH, SAA4, CRLF2, PCDHB10, PCDHB11, FOXD1, FOXD4, CYP26C1, FABP9, NCBP2L, EDAR, CATSPER3, CACNA1S, UTS2, MS4A13, OR2L5, C1QTNF9, C1QL2, CFAP45, GDF10,
AWAT2, NTRK1, OPRK1, PRTN3, ALAS2, ZNF366, PCDHGB5, KCNK4, GAGE10, RFPL1, HAMP, NOG, PHOSPHO1, PLA2G4B, SCN3A, NUTM2A, ALOX5AP, TBC1D26, DBX2, DNAJC22, ACSM4, HSPB9, SPRN, GRIN1, KCNA6,
BTNL3, PTPN20, AGAP2, OR4D2, RGS4, OR13G1, TSPAN19, KCNA2, GOLGA8R, GALNTL5, CHRNA1, KLK11, SMIM23, KLHL41, SPINK9, TMED6, MAB21L1, RSPH10B, DRD4, PCDHGA4, PPP1R14D, LY6G6C, TMEM88, METTL21C, STOML3,
IFNK, TGM6, FAM81B, ISX, CD34, AREG, NRGN, CACNG7, PCDHGA12, ANKRD2, CCDC87, SLCO1C1, SGCG, KCNJ15, TRPM5, TUBAL3, TNFSF9, SLC5A11, TMEM154, NUP88, GET4, CFAP73, RALYL, BBLN, XRCC6,
HSD17B2, POT1, CPSF6, C2orf81, IGSF22, ROPN1L, PPEF1, CPLX4, PITPNA, ETAA1, IPPK, USP51, BIN1, HACD4, LDLRAP1, GORASP1, BCAS3, LRP6, AOX1, MSANTD4, GREB1L, TAS2R20, FPGT, KCNK2, OPLAH,
PRCD, KIAA0232, KPNB1, ZFYVE27, DNAJC11, MCHR1, EIF2D, IFI35, CDK14, SETD5, CHIC1, FMO2, CENPO, AOAH, MAP7D1, BCAT2, MYCT1, NT5E, DPH6, LEMD1, NDC80, FBXL20, TBCEL, STPG1, CHFR,
USP7, RASGRP2, TIMM23, ANKRD13C, TACO1

Decreased expression (92):
NICN1, ACBD4, AQP3, CYP2C8, CHL1, SLC22A13, TMEM100, NANOS3, CATSPERT, TLE6, SLC15A5, CHAD, CAPS, TNFSF4, DIO1, ARRDC2, PITX2, TRPV2, MMP19, GPR20, TPTE, FIMP1, SYNGR4, EPHA5, RIPPLY2,
TCAP, YPEL4, SPATA16, RASGRP3, PEBP4, THSD8, KLHL1, VPS33A, PLCZ1, NSL1, MBTPS2, THAP5, PRR13, SNX1, DCLK3, PACRGL, USP1, SLC22A4, MOGAT1, NEK3, MAP6D1, ST3GAL5, POLR1D, ZFR2, ZNF774,
F10, CACNB1, AP1M1, EPB41L5, ASXL2, LCK, DACT2, CR1, CCNB1, FYCO1, PDF, HNRNPA1, OTUD3, SVEP1, LHCGR, B2M, ZNF239, FBXO32, RGPD1, FBH1, ZNF627, PCED1A, CFAP119, CYP26A1, SLFNL1,
TACR1, CLUH, TUSC1, ZKSCAN5, RBP7, SLC25A35, ABHD11, SVIP, KGD4, BIN3, SAP25, IAH1, CPEB4, DAPK1, GNB3, PLCXD1, LEPROTL1
